# CPC001 PC3 24H-bu 239 hydrochloride-10.0

Organism: Homo sapiens
Source: Enrichr library LINCS L1000 Chem Pert
Set type: genes differentially expressed after treatment with a drug or compound
Resource: https://clue.io/

Up-regulated or higher (7):
- ALOX5 (arachidonate 5-lipoxygenase)
- ALG12 (ALG12 alpha-1,6-mannosyltransferase)
- PNMA2 (PNMA family member 2)
- IL17RC (interleukin 17 receptor C)
- ADRB2 (adrenoceptor beta 2)
- ADH5 (alcohol dehydrogenase 5 (class III), chi polypeptide)
- ATP2B1 (ATPase plasma membrane Ca2+ transporting 1)

Down-regulated or lower (6):
PTMA, ATP2C1, ATF1, HNRNPH3, BBX, CALCRL
